# BRD-K54687541_3-isobutyl-6-{4-[3-(trifluoromethyl)phenyl]piperazin-1-yl}pyrimidine-2,4(1H,3H)-dione_PC3_6.0_h_10.0_um

Organism: Homo sapiens
Source: Harmonizome dataset LINCS L1000 CMAP Signatures of Differentially Expressed Genes for Small Molecules
Set type: small molecule perturbation
Association: gene-small molecule associations by differential expression of gene following small molecule perturbation
Measurement: gene expression by L1000 assay

Increased expression (54):
NEFH TUBB2A CSTA FGFR3 TGFB1 LYZ SPARCL1 RPS4Y1 ENPP2 1060P11.3 RGS5 CD52 HLA-DQA1 TNNT1 CD24 SGK1 TUBA1A KLF10 TPSAB1 PRG2 MB ASPN DLX5 MDK DUSP1
ID1 EPHA3 JAG1 TSPAN13 PAK1IP1 MSMB MPO SEPTIN2 SOX4 FGFR1 CD48 MCUR1 LCN2 CKB WIF1 TPSB2 SERPINF1 PEG10 TXNIP KRT5 SCGB2A1 IGF1 SPRY1 IFI27 PRNP
GSN FASTKD5 PPP1CB SFN

Decreased expression (38):
- ABCC5 (ATP binding cassette subfamily C member 5)
- ADGRE5 (adhesion G protein-coupled receptor E5)
- ADM (adrenomedullin)
- ANKRD36B (ankyrin repeat domain 36B)
- ASS1 (argininosuccinate synthase 1)
- C2CD2 (C2 calcium dependent domain containing 2)
- CA12 (carbonic anhydrase 12)
- CDC25B (cell division cycle 25B)
- CDK12 (cyclin dependent kinase 12)
- CSAD (cysteine sulfinic acid decarboxylase)
- CXCL1 (C-X-C motif chemokine ligand 1)
- DHRS2 (dehydrogenase/reductase 2)
- FCGBP (Fc gamma binding protein)
- FHL2 (four and a half LIM domains 2)
- GOLGA8A (golgin A8 family member A)
- GOLGA8B (golgin A8 family member B)
- HOXC6 (homeobox C6)
- IGFBP4 (insulin like growth factor binding protein 4)
- JADE2 (jade family PHD finger 2)
- LPL (lipoprotein lipase)
- LYST (lysosomal trafficking regulator)
- MELK (maternal embryonic leucine zipper kinase)
- MGLL (monoglyceride lipase)
- N4BP2L2 (NEDD4 binding protein 2 like 2)
- NCAM1 (neural cell adhesion molecule 1)
- NFX1 (nuclear transcription factor, X-box binding 1)
- NMT1 (N-myristoyltransferase 1)
- NT5E (5'-nucleotidase ecto)
- NUP62 (nucleoporin 62)
- PDE10A (phosphodiesterase 10A)
- RBM26 (RNA binding motif protein 26)
- RNMT (RNA guanine-7 methyltransferase)
- SERPINE2 (serpin family E member 2)
- SETX (senataxin)
- TCERG1 (transcription elongation regulator 1)
- TFF3 (trefoil factor 3)
- TSEN2 (tRNA splicing endonuclease subunit 2)
- ZMYM2 (zinc finger MYM-type containing 2)
